Organism: Homo sapiens
Source: CM4AI KOLF21J CRISPRi Gene Perturbation Atlas, Harmonizome

Up-regulated genes (302):
C2orf78, ABCG5, MCTS1, PCDHB6, MIOX, EVPLL, CARD18, TFEC, MKRN3, DDX24, PRR22, CELSR3, IPO7, PAFAH1B2, TRPC5OS, IFNK, HPR, GOLGA6C, INPP5B, GREM1, KCNK2, CHTF8, TSPAN1, KHDC3L, CYP2C19,
GDAP1, BMP2, SERPINI2, LVRN, DAPL1, MTIF3, SCN1B, BCL3, ZNF106, KRT20, TMEM86A, TREM1, RBPJL, SLC22A23, OLIG3, FCMR, LCP2, ZBTB22, S100A1, CSDC2, TMEM245, CARD11, SLC25A34, WWC1, PIP4K2A,
APOBEC4, ART4, H2AP, NLRP8, C1QTNF1, P2RY13, ATRNL1, IQCN, ZNF140, FGF7, SLC25A19, C22orf31, NOL12, AHNAK, GPRC6A, UTS2R, ASCC1, KLF4, SHD, TBX3, DNAI7, TSPAN5, MYH8, PFKFB4, ZNF792,
TUBA4B, NKX2-6, TLK2, IFIH1, SLC22A7, SLC22A16, PLA2G4D, ACTR3C, LRG1, MAGEB17, MLC1, DPH6, ALB, HTD2, F2RL2, KLHL22, PTBP3, DLG2, APOH, OVCH1, FAM167A, CDH10, ASAH2, NFE2, ACADL,
CEACAM5, PIRT, TRPC4AP, DIPK1A, HCST, NDUFB2, APOA1, PTCHD4, NPPA, MGAM2, MATCAP2, SLC39A4, SIX1, BARHL2, CCR4, S1PR2, PKP1, CRYBA4, EHD2, CCDC42, PGA5, ACRBP, ZNF556, SLC17A6, ARL8B,
HSPA13, MYL4, REN, LOC114841035, PCDHA2, SHOX2, ATP6V0E1, ABHD15, TMEM151A, CTSO, RPUSD3, PVRIG, BTNL9, CATSPERZ, GOLGA7B, RBM10, NT5DC4, POLM, KLK3, MAGIX, UBE2L5, GARIN6, XTBD1, GALP, WAS,
RPRD1B, NOS3, ADRB1, PPP1R36, NUTM2A, ZNF687, CBLN2, DYDC1, ZBED11, CHRM4, OTP, OR5A2, RNASEL, TMPRSS7, GLT6D1, OR14A16, RAB9B, MRAP2, TRPA1, SLC22A14, TTLL10, SCNN1D, GSTO2, GET4, TOPAZ1,
SERINC4, CD46, TCHH, PALM3, ZNG1E, POGK, C11orf98, TP53INP1, ATP1A4, GREP1, NOTUM, IL26, LOX, BTBD10, LCN15, ZPLD1, LGR6, BMP8B, GOLGA8S, SLC6A3, ANKRD61, IGFALS, CIDEA, NUP42, PLIN1,
TMEM100, NHSL2, NUDT18, KCNH5, KRT17, PCBP2, KCNA2, GOLGA8H, TNFAIP2, ANKRD55, SF3B1, OXGR1, PNLDC1, OR1I1, PIERCE2, SACK1A, ICAM2, CTXN2, H2BK1, STPG4, NTRK2, CYS1, LAMB3, OCSTAMP, SPATA4,
APH1A, ALK, BLOC1S2, DSG3, SIRPB2, SETDB1, GCOM1, PRSS41, SH2D7, ALG10B, UBQLN1, AGTRAP, SIDT1, KCTD10, SOSTDC1, CELF6, LTB, PTP4A1, DPPA3, THBS4, PABPC4, KRT15, DLX4, TAF9B, OR6B1,
PRKCZ, PHOSPHO2-KLHL23, DSTN, CUTA, PER3, NCR1, OTOP2, MAMSTR, TNFSF13, MGAM, CETN3, PKLR, CKM, PSMG2, RABL6, SULT1C2, PPP1R2C, COLEC10, CTNNA3, KRR1, CXCR6, ADH1A, FMO2, RNASE6, CELF5,
CAPNS2, ATXN1L, SLC36A2, VWA5B2, ACER1, IDI1, MRAS, SOX18, TEX46, PKN1, FKBP1C, ERICH3, PAX3, CD1D, HSF1, DGKZ, CEP70, NYAP2, R3HDML, TNR, ZC3H11B, SUN3, DNAJC10, AQP6, SLC26A4,
THSD4, GRIN1

Silenced gene: IGSF9B
